Gene set: FHIP1A
Organism: Homo sapiens
Source: Harmonizome dataset CM4AI KOLF21J CRISPRi Gene Perturbation Atlas
Set type: gene perturbation
Association: gene-gene perturbation associations by differential expression of gene A following perturbation of gene B
Measurement: gene expression by RNA-seq
FHF complex subunit HOOK interacting protein 1A (NCBI Entrez Gene Database, 729830)

Increased expression (284):
MS4A6E BTK ADRB2 DCAF4L1 CILP HES4 ZDHHC2 HORMAD1 SLC4A9 MRPL53 CCDC62 DUSP15 MUC5B COL16A1 PLIN4 CD1C NCBP2L TMPRSS11D HRH4 C19orf73 RASL10A TNFRSF13C DNAJC5B ASB15 CDH5
CDH9 AKR7L SLC26A3 GNLY LRG1 FABP4 LBX2 YIF1B PRDM16 RASSF9 MYO1A MYO1G HLA-DPA1 TMC3 SPN ETV7 CHRNB4 CFAP53 GAD1 CRYGB LRRC61 PBOV1 FSD2 C11orf86 RFPL3
BRINP2 GCKR POSTN MAGED4 TUSC2 COL15A1 NPIPA3 NPIPA5 IDUA SLC10A4 DNAAF19 CFAP65 ACP3 HAO2 TNFRSF11B RAG2 SAPCD1 ROPN1B ZNF527 CMA1 TAF9B EPCIP LMNTD2 PROZ H4C1
CRYZL2P-SEC16B CPNE8-AS1 ANKRD42-DT SYT15B ACP7 GARIN6 ODAPH DEFB131B CATSPERZ GARIN2 CPLANE2 JAML GPRASP3 TENT5C BDKRB2 TMEM190 SEMA3G APOBEC4 MC1R MIA CBLN2 GOLGA6L4 ERI2 TNFRSF18 ERVFRD-1
CFAP99 OAS3 NKX3-1 SPDYE6 OR2L5 MYOG FCMR ZNF705D TRPA1 CSAG1 SOAT2 LRRC70 FRK PABPC1L2B ARHGAP15 VCX3B RGS22 NPFF SPDYE17 SLC22A14 BMX CREG2 CLEC4G MAB21L2 SNX31
EMP1 FAM209A NUPR1 LMOD1 ALOXE3 SYNPO BCO1 CLEC18C CD52 SLC11A1 HHAT CLIC3 TCEA3 RAB40A BTNL9 CXCR4 CTAGE4 CYP2A6 C2CD4D GOLGA6A OAZ3 NPFFR1 VWA7 MS4A2 DND1
C4orf36 C1orf105 ADAP1 ABLIM2 SERPINB5 HPGDS C10orf105 TTC29 SUGCT ZNF837 UFSP1 NR5A1 VWF MS4A7 VTI1B CER1 P2RX6 TEX11 RELN LRRC15 CHIT1 SPEF1 CFAP61 ZNF750 CLEC9A
CLDN34 STAB2 KCTD4 PEX11A AHSG VWC2L SP100 CARD6 ICAM2 ITLN2 ANKRD33 PSD4 FXYD3 AOC1 MMP12 CCNO EFEMP2 TSKS TGM1 GGN TRPM2 NOS2 IL17D FXYD2 RBP4
TMIGD3 B4GALT3 ERAP2 MFSD6L GRM6 RHOV CYP46A1 DNAH2 P2RX7 SLC10A6 MKRN2 PHYHD1 TBC1D14 SMC1A METTL3 TPM4 SPEG CRB2 KRIT1 HARBI1 KCP TRIM56 GLRA2 LDLR TULP2
SYPL2 PTGIS CYLD ZNF91 DLGAP2 SLC2A7 E4F1 SGIP1 ANO9 EPB41 DNAJC28 NPPC MPPED1 AEN CWC27 ZNF23 C1GALT1 CACNA1G GSTM2 COL4A6 FOXA3 WSB2 GFM1 ZBTB8B DHX9
ZNF609 CFAP251 MAGED1 MTFMT CBX2 PRKD2 RGS2 TNFAIP2 PHKG1 NAIP RACGAP1 NRM ITGA7 PHF13 AIF1 ZNF83 BAG5 LONRF1 NHP2 CLEC16A MTX1 PRDM4 OIP5 ARB2A PPM1D
UTRN ZNF862 TBC1D32 WDR17 RPL36 JADE2 STARD5 DCUN1D2 RHOF

Decreased expression (141):
FZD9, SELENBP1, IRF2BPL, CTU1, VAMP8, SAXO1, PKD1L3, LAT2, TRPM4, SLC25A14, DDX49, SPAG17, ST3GAL5, GRM1, CCDC200, NMNAT1, ARMC7, FHIP1A, MMP23B, IRF2BP1, KIF6, SLC2A14, THBS3, ACKR3, ADAMTS4,
RP1L1, TIMP4, RXFP1, LCP2, MMP28, PODNL1, RBP5, IQSEC3, CHD5, FABP6, SLC25A48, NOD2, PKD1L1, CTPS1, MEOX2, SP140, ARHGAP9, XK, INKA1, ZIC1, ENKUR, FBXO48, IRGM, PHYHIP, TRIM68,
CCDC158, CLDN1, MCF2, ACOT1, TMEM150B, PRSS50, ACE, CR1L, DOCK5, CGRRF1, MMP15, TPCN2, GTPBP3, ZNF20, ACBD4, PKN2, QRFPR, MLPH, BAG3, PRUNE2, PNKD, EEIG2, SIRAL2, PBX2, TFG,
CREB3L1, AP5Z1, TMED5, PPIL1, TIMM50, TMEM259, RNMT, SH3KBP1, HPDL, HAPSTR1, SDHB, TAS2R20, TIPE3, KCNK17, RCAN2, ABHD17C, JADE3, CENATAC, MARK4, CFAP97, TMEM154, AGBL2, WNT5B, TCEAL1, ENKD1,
NANP, ZNF35, ARMC10, NEK1, SHANK2, WRN, EAF2, GARNL3, GUCY1B1, RAD17, UTF1, PGLS, TROAP, MTCL1, ZNF382, EIF2AK2, TST, INTS6, RTN1, GXYLT2, NAA40, RLIG1, CYB5R4, CKS1B, HACD2,
PSMA6, AURKA, TNKS2, MAP4K2, ETNK1, GPR135, TSPAN31, ZNF317, SMARCAL1, SFXN4, KCNT2, KIF2A, ZNF273, KIF2C, LSM14A, ZNF251
